Organism: Homo sapiens
Source: DSigDB
Evidence: expression signature from Connectivity Map microarrays

Down in HL60 cells (181):
ABCE1, ADRB2, AGL, AGPAT5, AKAP1, APEX1, ARFIP1, ARHGEF40, ATP6V1G2-DDX39B, BCL11A, BCL2, BCOR, BHLHE40, BTG2, CALHM2, CCL2, CCL3, CCL3L1, CCL3L3, CCND3, CCNE2, CD14, CDC42EP3, CEBPE, CEP68,
CERK, CHST12, CIRBP, CITED2, CREBZF, CRYBG1, CTBP2, CX3CR1, CYP1B1, DDHD2, DDX39B, DDX3X, DKK2, DPH3P1, DPY19L4, DUSP6, DUSP7, E2F8, ELF4, ELOVL6, ENPP2, EXOSC4, FAM111A, FASTKD2, FBXO16,
FKBP11, FLI1, FN1, FRY, GATA2, GFI1, GNL3, H1-10, HELLS, HILPDA, HIP1, HNRNPA0, HNRNPH3, IER3, IFIH1, IL10RA, IL17RA, IL24, INAVA, INHBA, IPO7, IRAK3, IRF8, IVNS1ABP, KIAA0930,
KIF21B, KLF13, LCP2, LGALS8, LMO2, LOC100506403, LYL1, LYST, MAGEF1, MAK16, MBP, MIR1292, MRPL16, MYC, NAV3, NCF1C, NDRG1, NEDD9, NFATC1, NFE2, NHLRC2, NOP56, NR2C1, NR4A2, NRP1,
NT5DC2, NUP210, ODC1, PBK, PCNA, PDGFA, PDGFC, PER2, PIK3CD, PPM1B, PRKCD, PTCH1, PTPN6, PTPRE, PWP1, RAB4A, RAN, RASSF2, RBMX, RCN2, RFC3, RGCC, RGS1, RGS13, RGS16,
RGS2, RIN3, RPS6KA1, RRAGD, RREB1, RRM2, RRP1B, RRS1, RUNX1, SLC16A3, SLC20A1, SLC2A14, SLC2A3, SNORD110, SNORD19B, SNORD57, SNORD61, SNORD84, SNORD86, SORL1, SOX4, SPHAR, SRSF7, ST6GAL1, SYNE3,
TBC1D8, TCFL5, TFRC, TJP2, TLR2, TMEM158, TMEM168, TMEM223, TNF, TNFAIP3, TNFRSF21, TNS3, TRA2B, TRAC, TRAF3IP3, TRIM8, TST, TUBGCP3, TWIST1, UBE2I, USP16, UTP25, VEZF1, WDFY3, WDR11,
WSB1, WT1, ZEB1, ZFP36L2, ZMIZ1, ZNF395

Up in HL60 cells (151):
AGO3, AIRIM, ANKMY2, ANXA1, AOPEP, APTX, ARHGAP19, ARK2N, ASF1A, ATG5, ATP2C1, ATP6V1B2, BAG2, BAG3, BANP, BCL6, BUD31, CACYBP, CDKL3, CFLAR, CHMP2B, CHORDC1, CKS2, CLCN3, CPSF6,
CRYZ, DDA1, DDIT3, DHRS7B, DHRS9, DNAJA1, DNAJB1, DNAJB4, DNAJB9, DNAJC3, EAF2, EBAG9, EIF5, ERG28, ERLIN1, ETFDH, FAM53C, GABARAPL1, GABARAPL3, GABPB1, GCLM, GGPS1, GLS, GNPDA1, GOLGA2,
GOT1, H2BC9, HERPUD1, HEXIM1, HIBCH, HMOX1, HSD17B7, HSP90AA1, HSPA13, HSPA14, HSPA1A, HSPA1B, HSPA4, HSPA5, HSPA8, HSPE1, HSPH1, ID2, ID2B, IDH1, IER5, JMJD6, KCNN2, KCTD7, KCTD9,
KHNYN, KLHL24, KRT10, LAMTOR3, LY96, LYSET, MANF, MAP1LC3B, ME1, MICALL1, MICB, MICOS10P1, MIR22, MIR22HG, MRPL18, MTF1, MUM1, N4BP2L2, NR2C2, NUDC, OSBPL11, PAPOLA, PCF11, PELO, PGD,
PGM3, PI4KB, PICALM, PIR, PKNOX1, PMVK, PPID, PPP1R15A, PRKACB, PRMT3, PRNP, PSMD10, PSPC1, PSPH, PTPN12, PTS, RABGEF1, RANGAP1, RBM23, RIT1, SAR1A, SERPINB8, SIDT2, SLC15A2, SLC30A1,
SLC31A1, SLC33A1, SLC7A11, SNORD14C, SNORD14D, SOD1, ST13, STIP1, STK17A, SYT11, TAF9, TFE3, TGIF1, TMED5, TMEM267, TNFAIP6, TRIB3, TWF1, TXNRD1, UBE2G1, USP34, VCP, XRCC4, ZKSCAN5, ZMYM2,
ZMYM5

Down in MCF7 cells (162):
ELOVL6, CIRBP, ZNF512B, HNRNPD, MARCKS, ATP5F1C, STC1, HJURP, H4C15, AKAP1, TSEN2, TUBB, H4C1, ZNF165, GREB1, RANBP6, TWNK, IVNS1ABP, H4C3, PER2, TXNIP, BRINP3, ENC1, TACSTD2, RASGRP1,
GET1, B3GNT2, H4C14, LGR4, PKIA, F8A3, PATZ1, CENPC, PHTF1, SPHAR, GEMIN4, FASTKD2, PIK3R1, TMEM168, HELLS, GTPBP3, CBFA2T3, MRTFB, SON, KLHL23, ZFP36L2, TENT5A, TRIM32, BBS10, ZIC1,
ARL4A, THBS1, PRR5-ARHGAP8, HES1, CCNE2, PLK2, ZBED8, RAB4A, UTP25, UBL3, ACKR3, NKRF, ADGRA3, EPHA4, NR2F2, PPRC1, EGR3, E2F8, OLFM1, F8A1, H4C13, CXCL12, ZNF652, ASPM, HOXC6,
IRS1, FUT9, STARD13, NRIP1, ZMYND8, AREG, HOXB7, F8A2, CITED2, HNRNPA1, HNRNPA0, NAT1, TGIF2, GATA3, DDX3X, MEGF9, TRPS1, NSUN3, MAT2A, RCL1, NCALD, ARMCX1, SETDB1, FUBP1, ZC3HAV1,
GLCE, KCNJ3, ESPL1, TSPYL5, STC2, H4C9, HEATR6, ZBED5, CREBZF, POLD3, TFRC, SOX4, MPPED2, GABPB1-IT1, MEIS1, ZNF248, FBXO5, ERCC6L, H4C8, PEX11B, PHOSPHO2-KLHL23, TNS3, FJX1, AMIGO2, USP46,
SPDL1, SRSF7, ODC1, RGS16, ABHD10, POLR3B, H4C5, GPR137B, H4C6, ZHX2, BUB1B, MCM3AP-AS1, TRAF5, PRR15L, FZD2, CCNA2, H4C12, ARMCX5, URB2, H4C4, DLEU1, NEDD9, H4C2, H4C11, FAM111A,
SKP2, RLN2, LCMT2, MYB, ARHGAP8, AGPAT5, H4C16, DKK1, IMP3, AMD1, NT5DC2, ARID5B

Up in MCF7 cells (223):
SPAG9 HSPA6 DDIT4 ZNF266 DNAJB9 P4HA2 PGF KIAA0513 BRD2 VAMP4 IL6R MIR637 ARAP2 ZNF45 CBR3 SESN1 STX5 LYPD3 HMOX1 SLC7A11 BAIAP2 KLF4 LIF CD2BP2 YPEL5
KCTD5 ZNF432 MTMR9 SAT1 MAU2 CHAC1 KDM6B FXR1 H2AC19 H4C11 HSPA1A RNF103 ATP2C1 TFE3 H4C13 MAP3K14 MAFG PMAIP1 MICB ZMYM5 SOCS1 PRKRIP1 ZNF654 CASP9 CLDN15
PI4K2A SNX11 RRAGC CCN1 GABARAPL1 TES MUM1 GABARAPL3 BTG2 ZNF10 KDM3A H2AC18 LOC100630923 NECAB2 IER5 H4C15 EGR1 PHLDA3 KCTD13 SERTAD2 H4C2 ZNF184 DNAJB1 FBXO11 SP2
H4C16 MPP3 DAPK3 H4C4 FAF2 BANP MAP1LC3B SYNJ1 AMOTL2 PRKAB1 H4C8 PSEN1 ZNF606 EPHA2 CLU MICOS10P1 GCLM HSPA1B TSC1 ZNF329 PDGFA ADPRM GDF15 CSRP2 IP6K2
ATF3 TXNRD1 HERPUD1 SMIM7 LAMTOR3 DNAJA1 ISG20 VEGFA RBBP6 GADD45A STK17A LDLR STYK1 PPFIA3 BTN2A1 ID1 DET1 FAM53C GABPB1 SRP19 ZNF143 FICD CDKN1A MAFF H4C3
WWTR1 RAPGEF2 H4C9 DUSP1 ZFP36 FOXJ2 ARK2N MCL1 TESK1 NFAT5 GMEB2 CREM EIF5 ZNF274 JMJD6 ZRSR2P1 ADM H4C6 SPHK1 SQSTM1 HSPA13 PKNOX1 PGM3 HSPA1L H4C1
H4C5 MIR22HG TRIB3 CYLD CEBPG ZYX ZNF335 HMGCS1 FOSL2 KLF2 SLC30A1 TUFT1 KBTBD4 HSPH1 BMAL1 CEBPB ZNF227 CDKL3 TNFSF9 DDIT3 PPP1R15A AKIRIN1 RUBCN FOSL1 ZNF473
BRAP EFNA1 PRNP RIOK3 CDKN2AIP NXF1 N4BP2L2 MDM2 TBC1D3P1-DHX40P1 DNAJB4 MIR22 DUSP3 H4C12 H4C14 LINC00921 GADD45B RNFT1 UBE2H OSGIN1 ASNS KDM4A ANKMY2 DUSP14 ARHGAP19 ZNF26
HECA TULP3 CTNS RBM23 HSD17B7 TRAF4 OGFOD2 DUSP5 MAP7D1 RIT1 KLHL24 MOK SFN AEN PRUNE1 MKNK2 BCL3 SGSH MTRF1 ZNF263 ETV5 SMURF1 OSER1

Down in PC3 cells (174):
E2F8, PGAP1, MIR196B, VPS33B, MTPAP, ATM, GSPT2, POLR1C, NET1, SPDL1, NAB1, PPAN-P2RY11, TTC3P1, ZNF22, PLCL2, IFIT1, NMT2, ATXN1, EPB41L4B, ENC1, SYBU, CXCL1, NCALD, IFIT5, GBX2,
SPATS2L, HOXA10, CCNA2, CEP43, PATZ1, IMP3, BICD2, RREB1, TYW2, IGFBP5, ZNF652, HEATR6, PPARG, TXNIP, IER3, IL6ST, ARL4C, TBL1X, PIAS1, CREBZF, GRHL2, HOXC6, HOXA9, WWTR1, RCL1,
CLK2, RRS1, SPRY4, WNT5A, ZNF623, TCF7L2, RAB20, EIF4A1, URB2, TAF9B, TTC3, ZNF248, NR2F2, ARHGAP11A, TGOLN2, TRIM32, SOX9, PTGFR, ZC3HAV1, GRAMD1B, SPRY1, NACC2, ESPL1, OVOL2, SNRNP35,
FOXA2, FASTKD3, HOXA5, LIF, SLC25A36, HNRNPA0, CYP1B1, KCTD3, PALMD, STX16, PLPP3, SNORD10, PTX3, BHLHE40, INAVA, BHLHE41, SLC11A2, HES1, CHD4, NAP1L3, FASTKD2, RIPK4, DIDO1, ZFHX4, RAB4A,
HMGA2, HIPK2, GNL3L, PPAN, IQGAP1, UMPS, PCTP, TOGARAM1, PPM1A, ITPKB, GUCY1A1, ZMYND8, CASP2, SNORA67, TMEM168, HOXA10-HOXA9, SCAF8, GINS4, TRIM14, SPATA2, ZNF443, MID1IP1, HOXA11, FADD, ADNP,
DUSP4, KLHL9, TSC22D1, LGR4, TWNK, H1-0, MT1F, SIM2, EIF2S3, NHLRC2, ZMAT3, UTP25, CSTF2T, FZD8, ARB2A, SLC23A2, FAM169A, TRIM38, IRS1, SPHAR, TMPO, FZD5, WDR76, ZBED5, PSD3,
MAK16, SNX27, CAPRIN2, INHBA, MSANTD2, HAS2, HELLS, ZNF264, RGS2, PHLDA1, TWIST1, PLEKHA2, SUOX, PLEKHA5, ZKSCAN4, SCO2, BCL2L1, SON, RANBP6, RIN2, FJX1, CERK, SNORA48, MRTFB

Up in PC3 cells (203):
ABHD5, ABL2, ADAMTS1, ADM, ADPRM, AHI1, AKR1B1, ANKHD1, ANKHD1-EIF4EBP3, ANKRD12, AP1G1, ARC, ARG2, ARID3B, ARK2N, ATF3, ATP6V1C1, BAG3, BAIAP2, BAMBI, BANP, BBOF1, BMAL1, BRAP, BRD2,
BTN2A1, C21orf91, CASP7, CBX4, CCNE1, CDK7, CDKL3, CDKN1A, CDKN1C, CEMIP2, CITED2, CLDN15, CLN8, CLU, CNOT3, CREM, CSGALNACT2, CSRNP2, CSRP2, CXCL3, CXCR4, CYLD, CYP39A1, DDIT3, DDIT4,
DNAJB1, DNAJB2, DNAJB4, DNAJB6, DNAJB9, DUSP1, DUSP10, DUSP14, EAF2, EFNB2, EIF2AK3, EIF4EBP3, EIF5, EOLA2-DT, ETS2, F3, FAM53C, FICD, FLRT3, FOS, FOSB, FOSL2, GADD45B, GCLC, GCLM,
GEM, GFPT1, GFPT2, GLA, GLS, GOLGA2, GPATCH2, HBEGF, HBP1, HERPUD1, HLA-F-AS1, HMGCS1, HMOX1, HSPA13, HSPA1A, HSPA1B, HSPA1L, HSPA2, HSPA6, HSPH1, ID2, IER5, IFRD1, IL7R, ING1,
IP6K2, IRS2, ITSN2, JMJD6, JUND, KBTBD4, KCTD5, KCTD7, KDM2A, KDM3A, KLF4, KLHL21, KLHL24, KRCC1, LAMTOR3, MACO1, MAFF, MAFG, MAP1LC3B, MBNL2, MGAT1, MIR22, MIR22HG, MKNK2, MSX1,
MTRF1, N4BP2L2, NAV3, NFIL3, NUDT9, NXF1, OSER1, OSR2, P4HA2, PCF11, PELI1, PER1, PFKFB3, PLEKHO2, PMAIP1, PPM1D, PPP1R15A, PRDM2, PTGER3, PTGER4, PTHLH, PUS3, PXDC1, RABGEF1, RAI2,
RASSF1, RBBP6, RBM23, RHOB, RIPK1, RNF103, RUBCN, RYBP, SAP18, SCYL3, SEC24A, SERPINI1, SGK1, SIAH2, SIK1, SLC30A1, SLC3A2, SLC7A11, SMAD1, SMIM7, SNX11, SOS1, SUSD6, TEAD3, TENT5A,
TENT5C, TFE3, TNFSF9, TRAPPC2, TRIM26, TSC1, TSPYL2, TUFT1, TULP3, TXNL4B, UBE2H, UGDH, VEGFA, WDR47, XBP1, XRCC4, YPEL5, YRDC, ZBTB5, ZFP36, ZFX, ZMYM5, ZNF143, ZNF432, ZNF473,
ZNF654, ZNF862, ZSWIM8-AS1

Compound: parthenolide
